Perturbed factor: Bptf (DataSet_11_223)
Species: Mus musculus
Database: KnockTF
Method: differential expression after knockdown or knockout of a transcription factor or cofactor; direction is not given

Most changed genes, in the source's order (200):
Adipoq, Cfd, Ca3, Cidec, Efemp1, Hp, Lpl, Reg1, Cd36, Cdo1, Apod, Serpina3n, Scd1, Plin4, Enpep, Retn, Sncg, Lcn2, Reg3g, Cxcl13, Orm1, Cyp2e1, Dpt, Fabp4, Dmkn,
Prg4, Lep, Abi3bp, Amy1, Sfrp2, Pvalb, Ptx3, Il33, Chl1, Cd209f, Ccl8, Cd163, Ncmap, Heph, Cpxm1, Cxcl12, Lbp, Aldh1a1, Krt6b, Lrg1, Apoc1, G0s2, Aldh1a7, Ptn, Cd209e,
Ces1d, Muc15, Abca8a, Serping1, Wfdc18, Tmeff2, Serpina3c, Rbp4, Cldn4, Cd209g, Adamts5, Penk, Ephx2, Myl1, Ramp1, Kcne3, Krt1, Nnmt, Serpinb2, Tmem45b, Svep1, Sfrp4, Clec10a, Igf1, Adh1,
Akr1c14, Dcn, Aoc3, Myh4, Actn3, Ocln, Mylpf, Art3, Fgg, Cox8b, Lce1d, C3, Thrsp, Ogn, Col1a1, Hrnr, Mme, Apobec2, Cp, Tnfaip6, Ckmt2, Stfa3, Itih5, Krtdap, Nnat,
Adig, Fndc1, Hsd11b1, Hunk, Rerg, Fbn2, Ckm, Ccl24, Epgn, Tnnt3, Sh3bgr, Serpinb1a, Mmp3, Lum, Calm4, Plac8, Shisa2, C2, Tnxb, Gdf10, Fbn1, Col3a1, Cyp4b1, Ly6a, Fmo1,
Cd209d, Aqp1, Acox2, Cyp7b1, Lce1a1, Vsig4, Esrp1, Mmp2, Spry1, Adamts15, Itm2a, Cpa3, Tspan12, Mgp, Clca2, Cd55, Fxyd1, Tek, Spsb4, Rarres2, Dmrt2, Slc44a3, Crlf1, Cbr2, Slpi,
Saa3, Thbd, Rbp7, Gnai1, Acta1, C1ra, Tmem184a, Tnnc2, BC018473, Gadd45a, Hs3st1, Sult1a1, Tppp3, Pdk4, Rtn2, Col6a3, Cma1, Dapk2, Prtn3, Cldn3, Cxcl1, Ces1f, Smarca1, Cd209a, Srpx,
Ms4a4d, Akr1c18, Prelp, Mc2r, Elovl4, Itgbl1, Pparg, Bmp2, Ctla2a, Alox15, Csn2, Tmem45a, Steap4, Fstl1, Thbs3, Gpx7, Foxa1, Efhd1, Gpc3, Hoxc8, Tslp, B3galt2, Timp4, Tcap, Col1a2
